Organism: Homo sapiens
Source: Enrichr library LINCS L1000 Chem Pert
Set type: genes differentially expressed after treatment with a drug or compound
Resource: https://clue.io/

Up-regulated or higher (71):
- ADH5 (alcohol dehydrogenase 5 (class III), chi polypeptide)
- ALDOB (aldolase, fructose-bisphosphate B)
- APOE (apolipoprotein E)
- ARID1A (AT-rich interaction domain 1A)
- B9D2 (B9 domain containing 2)
- BABAM2 (BRISC and BRCA1 A complex member 2)
- BAP1 (BRCA1 associated deubiquitinase 1)
- CACYBP (calcyclin binding protein)
- CALU (calumenin)
- CAT (catalase)
- CD163 (CD163 molecule)
- CDC14A (cell division cycle 14A)
- CDK2 (cyclin dependent kinase 2)
- CDKN1C (cyclin dependent kinase inhibitor 1C)
- CEP72 (centrosomal protein 72)
- CHRDL1 (chordin like 1)
- COX7C (cytochrome c oxidase subunit 7C)
- CYP2R1 (cytochrome P450 family 2 subfamily R member 1)
- CYP4F11 (cytochrome P450 family 4 subfamily F member 11)
- DCAF11 (DDB1 and CUL4 associated factor 11)
- DIMT1 (DIM1 rRNA methyltransferase and ribosome maturation factor)
- DNAH6 (dynein axonemal heavy chain 6)
- EDDM3B (epididymal protein 3B)
- EXOG (exo/endonuclease G)
- FGA (fibrinogen alpha chain)
- GHR (growth hormone receptor)
- GNB5 (G protein subunit beta 5)
- GRN (granulin precursor)
- GUF1 (GTP binding elongation factor GUF1)
- HNRNPA3 (heterogeneous nuclear ribonucleoprotein A3)
- HS3ST1 (heparan sulfate-glucosamine 3-sulfotransferase 1)
- IDH2 (isocitrate dehydrogenase (NADP(+)) 2)
- IDH3A (isocitrate dehydrogenase (NAD(+)) 3 catalytic subunit alpha)
- IQGAP1 (IQ motif containing GTPase activating protein 1)
- JMJD7 (jumonji domain containing 7)
- JUN (Jun proto-oncogene, AP-1 transcription factor subunit)
- KCNJ12 (potassium inwardly rectifying channel subfamily J member 12)
- KCNJ5 (potassium inwardly rectifying channel subfamily J member 5)
- LHCGR (luteinizing hormone/choriogonadotropin receptor)
- LMF2 (lipase maturation factor 2)
- LRRC14 (leucine rich repeat containing 14)
- MAP2K2 (mitogen-activated protein kinase kinase 2)
- MEIS3P1 (Meis homeobox 3 pseudogene 1)
- MTMR7 (myotubularin related protein 7)
- NBR1 (NBR1 autophagy cargo receptor)
- NCR3 (natural cytotoxicity triggering receptor 3)
- NKAPD1 (NKAP domain containing 1)
- NOTCH1 (notch receptor 1)
- NOX4 (NADPH oxidase 4)
- NPEPL1 (aminopeptidase like 1)
- NPR2 (natriuretic peptide receptor 2)
- NPY (neuropeptide Y)
- P2RY14 (purinergic receptor P2Y14)
- P2RY2 (purinergic receptor P2Y2)
- PDE4DIP (phosphodiesterase 4D interacting protein)
- PIGB (phosphatidylinositol glycan anchor biosynthesis class B)
- PKP3 (plakophilin 3)
- PNMA2 (PNMA family member 2)
- PPFIBP2 (PPFIB scaffold protein 2)
- PTGDR (prostaglandin D2 receptor)
- RBCK1 (RANBP2-type and C3HC4-type zinc finger containing 1)
- RBM15B (RNA binding motif protein 15B)
- REEP4 (receptor accessory protein 4)
- RPA1 (replication protein A1)
- RREB1 (ras responsive element binding protein 1)
- SLC25A13 (solute carrier family 25 member 13)
- SLC2A6 (solute carrier family 2 member 6)
- SNCA (synuclein alpha)
- SPAG7 (sperm associated antigen 7)
- TCP11L1 (t-complex 11 like 1)
- TLCD3A (TLC domain containing 3A)

Down-regulated or lower (40):
BMP1 ZMYM2 ADD1 FKBP4 PRKACA PAICS BAD CTTN ZNF862 CHIC2 IFNGR1 CCL5 CLDN4 IL16 MYL9 NR0B1 ITGB5 TLE1 ADRA1A QTGAL JADE2 CNPPD1 EML3 RECK CALM3
CAPN6 ACTB NR0B2 FRMPD4 DOK1 CETN3 LDAH PAPPA2 CAPN2 KAZALD1 CD14 CROCCP3 GOLPH3L PIK3R3 NUDT7

Gene list: CPC012 VCAP 24H-BRD-A50388635-10.0
